Organism: Homo sapiens
Source: Enrichr library LINCS L1000 Chem Pert
Set type: genes differentially expressed after treatment with a drug or compound
Resource: https://clue.io/

Up-regulated or higher (84):
- ADD3 (adducin 3)
- ANXA4 (annexin A4)
- ATF3 (activating transcription factor 3)
- BBLN (bublin coiled coil protein)
- BHLHE40 (basic helix-loop-helix family member e40)
- BLNK (B cell linker)
- BRD2 (bromodomain containing 2)
- BTG2 (BTG anti-proliferation factor 2)
- C7 (complement C7)
- CAV2 (caveolin 2)
- CDKN1A (cyclin dependent kinase inhibitor 1A)
- CEACAM6 (CEA cell adhesion molecule 6)
- CFH (complement factor H)
- CHI3L1 (chitinase 3 like 1)
- CNPY3 (canopy FGF signaling regulator 3)
- CPE (carboxypeptidase E)
- CYP1B1 (cytochrome P450 family 1 subfamily B member 1)
- DNAJB1 (DnaJ heat shock protein family (Hsp40) member B1)
- DUSP2 (dual specificity phosphatase 2)
- EFNB2 (ephrin B2)
- EGR1 (early growth response 1)
- EGR2 (early growth response 2)
- EGR3 (early growth response 3)
- ELF3 (E74 like ETS transcription factor 3)
- FOSB (FosB proto-oncogene, AP-1 transcription factor subunit)
- GADD45B (growth arrest and DNA damage inducible beta)
- GPNMB (glycoprotein nmb)
- H1-2 (H1.2 linker histone, cluster member)
- H2AC6 (H2A clustered histone 6)
- H2BC12 (H2B clustered histone 12)
- H2BC12L (H2B clustered histone 12 like)
- H2BC21 (H2B clustered histone 21)
- H2BC4 (H2B clustered histone 4)
- H2BC5 (H2B clustered histone 5)
- H2BC6 (H2B clustered histone 6)
- H2BC7 (H2B clustered histone 7)
- H2BC9 (H2B clustered histone 9)
- H3C10 (H3 clustered histone 10)
- HES1 (hes family bHLH transcription factor 1)
- HSPA6 (heat shock protein family A (Hsp70) member 6)
- ID1 (inhibitor of DNA binding 1)
- ID2 (inhibitor of DNA binding 2)
- ID3 (inhibitor of DNA binding 3)
- IDH2 (isocitrate dehydrogenase (NADP(+)) 2)
- IER5 (immediate early response 5)
- IFI6 (interferon alpha inducible protein 6)
- IFRD1 (interferon related developmental regulator 1)
- IGHM (immunoglobulin heavy constant mu)
- IGL (immunoglobulin lambda locus)
- INSIG1 (insulin induced gene 1)
- ISG15 (ISG15 ubiquitin like modifier)
- JUN (Jun proto-oncogene, AP-1 transcription factor subunit)
- JUNB (JunB proto-oncogene, AP-1 transcription factor subunit)
- JUND (JunD proto-oncogene, AP-1 transcription factor subunit)
- KLHL21 (kelch like family member 21)
- L1CAM (L1 cell adhesion molecule)
- LGALS3 (galectin 3)
- MAN1C1 (mannosidase alpha class 1C member 1)
- MEIS2 (Meis homeobox 2)
- MMP7 (matrix metallopeptidase 7)
- NEBL (nebulette)
- NFKBIA (NFKB inhibitor alpha)
- NPR3 (natriuretic peptide receptor 3)
- NR4A1 (nuclear receptor subfamily 4 group A member 1)
- NR4A2 (nuclear receptor subfamily 4 group A member 2)
- ODC1 (ornithine decarboxylase 1)
- PEG3 (paternally expressed 3)
- PMAIP1 (phorbol-12-myristate-13-acetate-induced protein 1)
- PPP1R15A (protein phosphatase 1 regulatory subunit 15A)
- PROS1 (protein S)
- RARRES1 (retinoic acid receptor responder 1)
- RGS1 (regulator of G protein signaling 1)
- RGS16 (regulator of G protein signaling 16)
- SDC2 (syndecan 2)
- SELENBP1 (selenium binding protein 1)
- SERPINA3 (serpin family A member 3)
- SIK1 (salt inducible kinase 1)
- SLC34A2 (solute carrier family 34 member 2)
- SSPN (sarcospan)
- TCIM (transcriptional and immune response regulator)
- TFPI (tissue factor pathway inhibitor)
- TSC22D3 (TSC22 domain family member 3)
- ZFP36 (ZFP36 zinc finger CCCH-type)
- ZNF331 (zinc finger protein 331)

Down-regulated or lower (74):
UTP3, ZBED1, CDCA4, PTX3, TNIP1, JADE2, FAS, ELANE, RRS1, GABPB1, SRC, CRIP1, ZFP36L2, ARHGEF2, ATP6V1B2, LOC388796, PDZK1, PI3, ARID1A, S100A9, SERPINB2, CHIC2, COL4A5, TNS3, TCEAL9,
ZNF22, ALCAM, KLHL9, ABL1, SCAF8, ADO, FADD, ZNF189, TIMM13, S100A7, CHD7, RTN1, TLR4, S100A8, VANGL1, DUSP7, MAP7, CCND2, SFRP1, CRIM1, DUSP3, FASTKD5, LRIG1, IL1A, MED7,
UCHL1, DACH1, THBS1, PTPRO, KIAA0485, SLC7A11, AUTS2, ZEB2, CX3CR1, TIMM9, HMGA2, DICER1, MOB4, NOP16, SPRR2B, AXL, SLC7A1, ADRB2, CDC25A, EIF4E, NAV3, LPAR1, EPB41L3, GTF2E1

Set: LJP006 HME1 3H-BI-2536-10
